# C18orf54

Organism: Homo sapiens
Source: CM4AI KOLF21J CRISPRi Gene Perturbation Atlas, Harmonizome

Up-regulated genes (229):
ALLC, OVOL3, KCNE4, PAG1, ERVV-1, NKPD1, RBM24, MT1M, FAM241A, CASP6, SLC25A45, SMC6, SERTM1, KLRK1, OTOP2, CLEC9A, AKNAD1, IL36R, OXTR, PEX12, CHTF8, SDC4, PDE6D, ARFGAP2, PROZ,
KCNIP3, ANKRD7, NEU4, GCKR, TEX29, SMIM20, CLEC20A, ITGAL, ELOVL3, PAX3, PTGFR, DAW1, KLKB1, TMEM40, SPPL2A, PTCRA, PAX4, LRRC46, TBC1D10C, ZNF257, ACE2, CCR4, SPHKAP, NBPF19, SMIM5,
SOX14, ATOH8, C10orf105, IRF8, BTG3, PRRT1B, ASIC4, TNFSF10, LY6S, DCAF4L1, UBE2O, CCDC198, EBF2, DGCR6, DBH, ANXA2R, PRG2, CEP19, SMIM17, BHLHE40, KLK5, CHRM1, SLC26A4, AVPR1B, ACTL10,
RASEF, N4BP2L2, ASB15, LOC124904942, CMTM2, TMEFF1, ICAM2, ANKRD53, TNFSF15, ITGB2, ALDH8A1, SLCO2B1, RGS11, PLIN4, TSPAN1, CIDEA, IGSF1, MMP13, SLC6A4, OR8A1, IL1A, SRARP, COX7A1, FLRT2, BARX1,
LRRC43, SMCO2, IL18, ACER1, APOBEC3G, LPO, FBLN2, RADX, PLAGL2, TMT1B, TOPAZ1, ARHGAP15, PEX14, CEP68, CATSPERD, DDN, CD8B, MPZL2, TRNT1, EPCIP, HPD, GSTT4, GDPD3, AIRE, STX6,
OR8D4, ANKRD55, PXT1, RORB, PTCH1, ARHGEF15, OR9H1, ABHD11, NACA2, CLDN14, RO60, FBXL2, MNX1, TTC24, GUCY2D, OPRK1, SH2D1A, ARHGAP19, SRD5A2, HORMAD1, HRH4, MVB12B, SPDYE8, OR2AG1, IZUMO4,
PLEKHB1, GSC, ZNF804B, OR3A1, IGFL4, NME9, ADGRG1, ALPG, HGFAC, COX7B, RSPH10B2, ASAH1, COL15A1, CCNA1, FZD1, EEA1, KCNA7, ABCA4, CAPS, THTPA, CTF1, EFL1, FKBP4, BTNL9, HLA-DQA1,
MYPN, VN1R1, PRPS1, PRH2, GPR6, MAGEA2, SEL1L2, CXCR5, AMOT, TPM3, CCDC187, PRSS54, HIGD2B, SFRP5, FNIP2, PRSS22, C20orf204, NECTIN4, RNH1, TAFA5, C19orf38, ADGRD1, LAX1, EIF3D, PNLIPRP1,
KCNE1, NCCRP1, SMIM38, PNO1, OR52H1, MINDY4B, MUSK, PROP1, CARD9, AKR1B15, FAM167B, STAB1, ALOX15, ANXA1, TNPO2, SMPD1, UPK3B, H2BC3, C11orf96, TM6SF2, KDM5B, SOX1, MNDA, LY96, DEPP1,
C1QL2, REN, PMP2, SCNN1G
